Gene list: ethanol rattus norvegicus; unidentified gpl2000 gse2718 chdir
Species: Rattus norvegicus
Database: Enrichr library Drug Perturbations from GEO 2014
Study: GSE2718
Set type: genes differentially expressed after treatment with a drug or compound
Resource: http://www.ncbi.nlm.nih.gov/geo/

Up-regulated or higher (55):
- Cox7a2 (cytochrome c oxidase subunit 7A2)
- AN4809.2
- YJIV
- Cox8a (cytochrome c oxidase subunit 8A)
- Kcnj9 (potassium inwardly-rectifying channel, subfamily J, member 9)
- Ehd3 (EH-domain containing 3)
- Ints10 (integrator complex subunit 10)
- Wapl (WAPL cohesin release factor)
- Phax (phosphorylated adaptor for RNA export)
- ACSM2B
- Ilf3 (interleukin enhancer binding factor 3)
- Vipas39 (VPS33B interacting protein, apical-basolateral polarity regulator, spe-39 homolog)
- Ecsit (ECSIT signaling integrator)
- Sh2d3a (SH2 domain containing 3A)
- Fas (Fas cell surface death receptor)
- Ttn (titin)
- ENSMUSG00000053987
- Eif2b1 (eukaryotic translation initiation factor 2B subunit alpha)
- Apobec1 (apolipoprotein B mRNA editing enzyme catalytic subunit 1)
- YKGL
- Gmfb (glia maturation factor, beta)
- Dgat2 (diacylglycerol O-acyltransferase 2)
- Slc5a7 (solute carrier family 5 member 7)
- Zzz3 (zinc finger, ZZ-type containing 3)
- Cckbr (cholecystokinin B receptor)
- Ndrg4 (NDRG family member 4)
- Rpl18 (ribosomal protein L18)
- RECQ
- Tmem107 (transmembrane protein 107)
- Golph3l (golgi phosphoprotein 3-like)
- CA5BP1
- Epcam (epithelial cell adhesion molecule)
- C20ORF112
- Aatf (apoptosis antagonizing transcription factor)
- Anxa2 (annexin A2)
- C4bpa (complement component 4 binding protein, alpha)
- DUX1
- Tmeff1 (transmembrane protein with EGF-like and two follistatin-like domains 1)
- Spag9 (sperm associated antigen 9)
- Baz1b (bromodomain adjacent to zinc finger domain, 1B)
- SPRB
- Lcp2 (lymphocyte cytosolic protein 2)
- Dcp1a (decapping mRNA 1A)
- Dusp11 (dual specificity phosphatase 11)
- Nfix (nuclear factor I X)
- Gsdme (gasdermin E)
- Fgf23 (fibroblast growth factor 23)
- Zfp618 (zinc finger protein 618)
- Slc6a4 (solute carrier family 6 member 4)
- ZNF259
- HCG9
- Eef1a2 (eukaryotic translation elongation factor 1 alpha 2)
- Setd1b (SET domain containing 1B, histone lysine methyltransferase)
- ST7OT3
- 2700088M07RIK

Down-regulated or lower (71):
1700061I17RIK, 4930565D16RIK, Adgra2, AN7581.2, Catspert, Cep83, C1ORF77, Cltrn, Cotl1, C17ORF68, CYP2C54, D430041D05RIK, Diras3, Dnajc24, Dusp26, Efr3a, Epha7, Fgf10, Gata6, GM6150, GM7120, Gpihbp1, Hao2, Jade1, KLK1B1,
L3mbtl2, Laptm4b, Liph, LP_2658, LP_3177, Lrrc3, Ltf, Luc7l2, Macroh2a1, Map4k1, Mdm4, Snu13, Mtf2, Nucleolin, Nup93, Nxf2, OS01G0224100, OS01G0361500, OS01G0924900, Polr3d, HISPPD1, Ppp4r3b, Ptgdr2, Rab6b, Rngtt,
Slc39a1, Smarca4, Smc4, Smg8, Sparc, PSH1, Srgap1, St3gal1, Tal1, Tarbp1, Trim59, Tssc4, Uba5, Unk, Vom1r44, Vamp7, Wdr73, Wipi2, Wls, Ybx1, YFJL
